Organism: Homo sapiens
Source: Enrichr library LINCS L1000 Chem Pert
Set type: genes differentially expressed after treatment with a drug or compound
Resource: https://clue.io/

Up-regulated or higher (118):
- ABCA5 (ATP binding cassette subfamily A member 5)
- ABCA6 (ATP binding cassette subfamily A member 6)
- ADAM22 (ADAM metallopeptidase domain 22)
- ADAM23 (ADAM metallopeptidase domain 23)
- ADCYAP1 (adenylate cyclase activating polypeptide 1)
- ADH5 (alcohol dehydrogenase 5 (class III), chi polypeptide)
- AGPAT2 (1-acylglycerol-3-phosphate O-acyltransferase 2)
- ALDOB (aldolase, fructose-bisphosphate B)
- ALMS1 (ALMS1 centrosome and basal body associated protein)
- AMZ2 (archaelysin family metallopeptidase 2)
- ANKRA2 (ankyrin repeat family A member 2)
- ANP32A (acidic nuclear phosphoprotein 32 family member A)
- APBB2 (amyloid beta precursor protein binding family B member 2)
- APEH (acylaminoacyl-peptide hydrolase)
- APOB (apolipoprotein B)
- APOE (apolipoprotein E)
- ARID5B (AT-rich interaction domain 5B)
- ASRGL1 (asparaginase and isoaspartyl peptidase 1)
- ATRAID (all-trans retinoic acid induced differentiation factor)
- BHLHE40 (basic helix-loop-helix family member e40)
- BHMT (betaine--homocysteine S-methyltransferase)
- BNC2 (basonuclin zinc finger protein 2)
- BTN3A3 (butyrophilin subfamily 3 member A3)
- BUB1 (BUB1 mitotic checkpoint serine/threonine kinase)
- C11ORF48
- CASP6 (caspase 6)
- CAT (catalase)
- CAV2 (caveolin 2)
- CBL (Cbl proto-oncogene)
- CCL25 (C-C motif chemokine ligand 25)
- CCR3 (C-C motif chemokine receptor 3)
- CCR9 (C-C motif chemokine receptor 9)
- CD93 (CD93 molecule)
- CDC25B (cell division cycle 25B)
- CDH10 (cadherin 10)
- CDHR1 (cadherin related family member 1)
- CDK10 (cyclin dependent kinase 10)
- CDV3 (CDV3 homolog)
- CENPI (centromere protein I)
- CEP43 (centrosomal protein 43)
- CEP85 (centrosomal protein 85)
- CFH (complement factor H)
- CGGBP1 (CGG triplet repeat binding protein 1)
- CIB2 (calcium and integrin binding family member 2)
- CLDN7 (claudin 7)
- CRTC3 (CREB regulated transcription coactivator 3)
- CRY2 (cryptochrome circadian regulator 2)
- CT62 (cancer/testis associated 62)
- CYP2W1 (cytochrome P450 family 2 subfamily W member 1)
- CYTH1 (cytohesin 1)
- DCUN1D4 (defective in cullin neddylation 1 domain containing 4)
- DDX18 (DEAD-box helicase 18)
- DDX19A (DEAD-box helicase 19A)
- DDX31 (DEAD-box helicase 31)
- DEXI (Dexi homolog)
- DMAC2L (distal membrane arm assembly component 2 like)
- DNAL4 (dynein axonemal light chain 4)
- DOK1 (docking protein 1)
- DPM2 (dolichyl-phosphate mannosyltransferase subunit 2, regulatory)
- DPT (dermatopontin)
- DRD2 (dopamine receptor D2)
- DTL (denticleless E3 ubiquitin protein ligase adapter)
- EMILIN1 (elastin microfibril interfacer 1)
- ERAP1 (endoplasmic reticulum aminopeptidase 1)
- ERBB3 (erb-b2 receptor tyrosine kinase 3)
- ERGIC3 (ERGIC and golgi 3)
- ERLIN1 (ER lipid raft associated 1)
- FBXL12 (F-box and leucine rich repeat protein 12)
- FH (fumarate hydratase)
- FN1 (fibronectin 1)
- FOXC2 (forkhead box C2)
- GBE1 (1,4-alpha-glucan branching enzyme 1)
- GCAT (glycine C-acetyltransferase)
- GNL3L (G protein nucleolar 3 like)
- GOLGA2 (golgin A2)
- GOLGB1 (golgin B1)
- GRN (granulin precursor)
- GSDME (gasdermin E)
- GULP1 (GULP PTB domain containing engulfment adaptor 1)
- HEG1 (heart development protein with EGF like domains 1)
- HEMK1 (HemK methyltransferase 1, mitochondrial release factors N(5)-glutamine)
- HERC6 (HECT and RLD domain containing E3 ubiquitin protein ligase family member 6)
- HOXD9 (homeobox D9)
- HSPA13 (heat shock protein family A (Hsp70) member 13)
- HSPH1 (heat shock protein family H (Hsp110) member 1)
- IGHM (immunoglobulin heavy constant mu)
- INVS (inversin)
- ITGAE (integrin subunit alpha E)
- JPT2 (Jupiter microtubule associated homolog 2)
- KAZALD1 (Kazal type serine peptidase inhibitor domain 1)
- KCNJ12 (potassium inwardly rectifying channel subfamily J member 12)
- KCNK7 (potassium two pore domain channel subfamily K member 7)
- KIAA0753 (KIAA0753)
- KRT5 (keratin 5)
- LOXL1 (lysyl oxidase like 1)
- LYRM1 (LYR motif containing 1)
- MBNL2 (muscleblind like splicing regulator 2)
- MELK (maternal embryonic leucine zipper kinase)
- NPEPL1 (aminopeptidase like 1)
- NRL (neural retina leucine zipper)
- PACSIN3 (protein kinase C and casein kinase substrate in neurons 3)
- PMM2 (phosphomannomutase 2)
- PNP (purine nucleoside phosphorylase)
- PROS1 (protein S)
- PTK2B (protein tyrosine kinase 2 beta)
- RAD50 (RAD50 double strand break repair protein)
- RNF34 (ring finger protein 34)
- SH3BP5 (SH3 domain binding protein 5)
- SLC27A3 (solute carrier family 27 member 3)
- SMC1A (structural maintenance of chromosomes 1A)
- SNCA (synuclein alpha)
- SYNGR3 (synaptogyrin 3)
- TAF1A (TATA-box binding protein associated factor, RNA polymerase I subunit A)
- TALDO1 (transaldolase 1)
- TANC2 (tetratricopeptide repeat, ankyrin repeat and coiled-coil containing 2)
- TMEM258 (transmembrane protein 258)
- UBQLN2 (ubiquilin 2)
- USP14 (ubiquitin specific peptidase 14)

Down-regulated or lower (116):
ABCG1 ACAA2 ACTB ADAM5 ALDH3B1 ALDH9A1 AMD1 ANK1 ANKRD12 ANO10 APMAP APPBP2 ARID4B ARL1 ASMT ATP2A3 ATP9A BAIAP3 BBLN BCAR3 BCL6 BMAL1 BRD3OS C14orf93 C8A
CACNG1 CACNG2 CANX CAPN3 CCDC144A CCKBR CCL18 CCNC CCT8L2 CCZ1 CD24 CDC14B CDC16 CEND1 CES3 CHML CLCNKB CNOT4 COPS8 COPZ1 CPSF7 CR2 CRYBB1 DBP DCAKD
DEGS1 DENND3 DNAJA2 DNAJB2 DPT DPY19L1 DUSP3 DUSP7 DYNLL1 EHD2 FASTKD1 FBRS FOLH1 FXYD3 GABBR2 GABRA5 GABRG2 GGCX GNPAT GPLD1 GPM6A GPR161 GRIN1 GUCY1A2 HLA-DRA
IFFO1 IGFALS IKBKE IL1R1 KBTBD2 KCNK15 KIFBP LBR LSR MARS1 MIF MNAT1 MSH6 MTCL1 MYL9 NALF2 NENF NET1 NOTCH1 NPEPL1 NR2E3 NRIP3 OXCT1 POP4 PPP1R14B
PTPRF QKI RADX REEP4 RETREG1 RREB1 SACK1E SHC1 STAT5B TAX1BP1 TMEM109 TMEM230 TRAPPC6A WIPF2 YRDC ZNF10

Gene list: CPC010 MCF7 24H-BRD-A18411371-10.0
